Set: CPC009 MCF7 6H-BRD-K95138506-10.0
Species: Homo sapiens
Database: Enrichr library LINCS L1000 Chem Pert
Set type: genes differentially expressed after treatment with a drug or compound
Resource: https://clue.io/

Up-regulated or higher (92):
ATP1A1, APC, APC2, EN1, UBE2C, FBXL12, ATAD2, AKT1, CD3E, ERAL1, ASAP3, ARHGAP33, CARD8, CDKN2D, DYRK2, CRELD2, DCAF11, ASGR2, C19orf53, RHOV, NOP14-AS1, NKAPD1, CLDN7, BTD, GADD45B,
BRCA2, UTP25, GTF2H3, ETF1, DCK, GHR, CREB1, ARHGAP35, CTTN, CEP164, ARHGAP22, ENTPD4, EIF3M, BIRC2, PKP3, CACNA1G, DBH, PPP1R17, AP3D1, CRBN, ITGA4, CPNE6, PTK2B, ALDH6A1, B9D2,
ADRA1A, CCKAR, ADH5, CRY2, FOXG1, ESR1, CNPPD1, JPT2, DHTKD1, ADAM18, DOCK9, ABCA4, SND1-IT1, ACVR1, ANO10, ARHGAP19, CEP76, GRN, ZNF839, TANK, PSMF1, HEMK1, SGF29, DR1, FOLH1,
ZNF84, BRAP, CCZ1, ACTL7A, VWA7, TCOF1, ABCA1, STIMATE, ECD, CACYBP, CCDC81, BTBD3, CASKIN2, MBNL2, DDAH1, ZNF148, SH3BP5

Down-regulated or lower (58):
- ALDH9A1 (aldehyde dehydrogenase 9 family member A1)
- ALDOA (aldolase, fructose-bisphosphate A)
- ARHGAP25 (Rho GTPase activating protein 25)
- ARID4B (AT-rich interaction domain 4B)
- ARPC2 (actin related protein 2/3 complex subunit 2)
- ASB1 (ankyrin repeat and SOCS box containing 1)
- ASB4 (ankyrin repeat and SOCS box containing 4)
- ASPN (asporin)
- ATP9A (ATPase phospholipid transporting 9A)
- BAD (BCL2 associated agonist of cell death)
- CACNB2 (calcium voltage-gated channel auxiliary subunit beta 2)
- CCDC33 (coiled-coil domain containing 33)
- CCDC40 (coiled-coil domain 40 molecular ruler complex subunit)
- CCHCR1 (coiled-coil alpha-helical rod protein 1)
- CCL5 (C-C motif chemokine ligand 5)
- CDC40 (cell division cycle 40)
- CLEC1B (C-type lectin domain family 1 member B)
- CLPTM1 (CLPTM1 regulator of GABA type A receptor forward trafficking)
- CYLD (CYLD lysine 63 deubiquitinase)
- DAXX (death domain associated protein)
- DCP1A (decapping mRNA 1A)
- DCPS (decapping enzyme, scavenger)
- DNAI2 (dynein axonemal intermediate chain 2)
- DNASE1L1 (deoxyribonuclease 1 like 1)
- DOCK6 (dedicator of cytokinesis 6)
- EGFR (epidermal growth factor receptor)
- EHMT1 (euchromatic histone lysine methyltransferase 1)
- GINS2 (GINS complex subunit 2)
- GPRASP3 (G protein-coupled receptor associated sorting protein family member 3)
- GPX1 (glutathione peroxidase 1)
- HGF (hepatocyte growth factor)
- HLF (HLF transcription factor, PAR bZIP family member)
- HLTF (helicase like transcription factor)
- HROB (homologous recombination factor with OB-fold)
- INPP1 (inositol polyphosphate-1-phosphatase)
- JAG2 (jagged canonical Notch ligand 2)
- LHCGR (luteinizing hormone/choriogonadotropin receptor)
- LPGAT1 (lysophosphatidylglycerol acyltransferase 1)
- NALF2 (NALCN channel auxiliary factor 2)
- NPAS2 (neuronal PAS domain protein 2)
- PDE4DIP (phosphodiesterase 4D interacting protein)
- PRUNE1 (prune exopolyphosphatase 1)
- RELB (RELB proto-oncogene, NF-kB subunit)
- RPN1 (ribophorin I)
- TAOK2 (TAO kinase 2)
- TIMM9 (translocase of inner mitochondrial membrane 9)
- TM4SF1 (transmembrane 4 L six family member 1)
- ZNF783 (zinc finger protein 783)
- ZNF787 (zinc finger protein 787)
- ZNF79 (zinc finger protein 79)
- ZNHIT2 (zinc finger HIT-type containing 2)
- ZNHIT3 (zinc finger HIT-type containing 3)
- ZNHIT6 (zinc finger HIT-type containing 6)
- ZSCAN2 (zinc finger and SCAN domain containing 2)
- ZWILCH (zwilch kinetochore protein)
- ZWINT (ZW10 interacting kinetochore protein)
- ZXDB (zinc finger X-linked duplicated B)
- ZXDC (ZXD family zinc finger C)
